Organism: Homo sapiens
Source: Enrichr library Microbe Perturbations from GEO
Set type: genes differentially expressed after infection
Resource: http://www.ncbi.nlm.nih.gov/geo/

Up-regulated or higher (405):
GPX1, PFN1, DNAJB6, NPC2, LOC100510495, TXNDC5, HLA-DRB6, ISG15, LOC100505956, SPP1, CXCL10, VWA5A, SLA, IFI30, CD69, HLA-DRA, MX2, NPTX2, ARRDC4, PTPRC, SAMD9L, SERPINF1, CTSD, SLC26A9, NIBAN1,
XAF1, RTP4, GPR34, USP18, CP, SLC5A11, PIRT, ZC3H12D, CD163, PARP14, SERPINB1, MAFF, H2AC11, HLA-F, NCKAP1L, PDIA4, RAB13, PXDC1, TMEM119, SERPINA1, KCNMB4, STAT1, SCO2, SERPING1, SLC6A15,
MS4A6A, CLCA4, CPVL, C3, UHRF2, CTSC, S100A4, SPRY2, CYTIP, NGFR, OR2L13, AIF1, GPX3, ANXA1, IFIT1, FCGR3B, SLCO1C1, ITGAM, EMP3, PLAC8, MYD88, HLA-B, HCLS1, CD74, GMFG,
CARD16, RNASE2, ZC3HAV1, DTX3L, C1QB, USP9Y, ZFP36, GIMAP4, VCAM1, RNASE6, SOD2, CCL2, PARP12, UTY, IGFBP7-AS1, KLHL21, HLA-DQA1, ERV3-2, IRF8, FABP5, MX1, ZNF267, PRKY, CEP55, MS4A7,
FCER1G, ZNF367, BTN3A1, EIF1AY, BTN3A2, HERC5, ADA2, IFITM3, DOCK8, HSP90B1, LAP3, TMSB10, ARHGDIB, GLRX, C16orf54, RCSD1, MTHFD2, PARVG, HLA-DMB, RPL32P3, CLEC2B, FCGR1CP, ALOX5AP, TRIM21, RGS1,
LINC00487, FAM81B, PSMB9, YPEL4, METTL18, DDX60, CD24, LPAR5, HK2, CSF1R, LYN, TGFB2, GYG2, HLA-DRB1, IFI44L, GRAMD2A, SQOR, NCK2, GCH1, GTF2H2C, PSME2, SASH3, TNFSF13B, LHFPL2, ANXA2,
COTL1, UBE2L6, RASSF3, CA2, B2M, LINC01354, TNFAIP8, BAG3, CYAT1, CAPG, HSPA5, HEXB, WNT5A, PSME1, MANF, GBP3, ACTL6A, LOC729658, TLL2, CIMAP3, LINC01088, CASP1, SIRAL2, HLA-DRB5, RGS19,
NLRC5, LRIF1, LST1, CLIC1, CSF2RB, CD99, IFNGR2, SAMD9, ZNF788P, ZXDA, CHI3L1, IL18, PIM3, ARHGAP39, ANXA5, ZBTB21, TLR7, RSAD2, TREM2, NABP1, C1QC, KDM5D, HLA-A, RPS4Y1, TXLNGY,
HLA-G, COLEC12, RIGI, SOAT1, DYNLT1, C7orf57, CMPK2, IFITM1, RPS6KA1, DDX60L, IFI6, AEBP1, UCP2, APOC2, PRUNE2, IFI35, CH25H, PLA2G7, PLSCR1, PSMB3, PTPN6, LCP1, C1QA, HERC6, MSN,
GALNT15, RGS10, AZGP1, GBP1, ARHGAP17, S100A10, CEBPB, GIMAP2, SAT1, MS4A14, GBE1, SLAMF8, PSTPIP2, FCGR1A, LINC00323, BCL2A1, TPST1, TYROBP, HILPDA, LY96, CSTA, VAMP8, SRGN, LOC100506019, RBX1,
NFIL3, DDIT3, FGL2, IRF7, SERF2, FOS, PIM1, BTK, LGALS3BP, EVI2B, HLA-C, SP100, S100A11, HLA-J, NMI, DDX3Y, DDIT4, SHMT2, SHISA5, ATF4, CNDP1, LOC100509635, KLHL32, FCGR2A, CTSB,
DYNLT5, FCGR1BP, SNX10, B3GAT3, MRPL45P2, VIM, OAS1, CEBPA, ARPC1B, NAPSB, MCUB, BST2, IL10RA, APOL2, SLC7A7, BLNK, ADRB2, PIK3AP1, TMEM140, CD53, PARP9, APOL6, GPAT2, CD300LF, ZNF708,
CD14, PSMB8, GPR65, BTN3A3, TLR3, ADM, CTSS, APOC1, HMOX1, TGFBR1, PIR, RAB8A, CD63, TGFBI, CHI3L2, NUPR1, GNLY, SP110, PYGL, RUBCNL, LY86, LINC01094, ZWINT, GSDME, OLR1,
IGKC, MAFB, SCIN, HLA-DMA, GPR183, CASP7, SCG2, UGCG, ELMO1, IFIT3, C4A, CCR1, TNFRSF1A, SIGLEC1, CXCL16, TIMP1, PRIMA1, ARHGAP12, TMEM52B, C5AR1, IER3, IRF9, BANF1, GADD45A, CD86,
EFNA1, LDHA, OLFML3, HAMP, DENND2D, WWTR1, C1orf162, TRIM22, CXCL1, PLGLA, IFI44, GALNT7, MAN1C1, HLA-E, TFEC, BACE2, IFI16, CALHM6, OR7A5, IFIT2, EPSTI1, FCGBP, RNF149, PRKX, SERPINA3,
C3AR1, LOC100133583, MEST, LAPTM5, CCL8, PLAAT4, APLNR, TAP1, FCGR2B, EPCIP, ADORA3, STIP1, NOD2, RFTN1, VSIG4, GLIS3, RGS2, HCN3, TLR2, LOC100288985, GPNMB, MIX23, GBP2, APOL3, HLA-DPA1,
ABHD3, EAPP, MOB1A, MIR21, FANK1

Down-regulated or lower (195):
LOC100131170, FGF7P3, CADPS2, NRSN1, NTNG2, PEAR1, NSG2, SYNGR3, MAP7D2, CNTN1, KCNH8, GABRG2, SPRY4-IT1, CYP46A1, NELL2, NDRG4, ALDH1A3, STMN2, LRRTM2, LOC100506114, LHFPL3, RUNDC3B, IL17D, ETNPPL, VCAN,
ASTN1, NXPH1, PSD2, SCG3, BRI3BP, RBMXL1, TSPAN7, GABBR1, NPTX1, CDH10, ENC1, SEZ6L, PPEF1, CRIPTO3, RALYL, HBG2, TMEM181, SECISBP2L, GNG3, ATP8A2, INSM1, GPM6A, GALNT17, P2RY14, OPALIN,
CT45A1, ALDH7A1, C2orf80, SCN3B, PODXL, NOSTRIN, ABCB1, GOLGA8B, CRYM, INA, ALMS1-IT1, NRXN1, MEG3, LRRN3, FGF13, SLC16A1, TAGLN3, SLC35F1, ACSBG1, L1CAM, PLPPR4, LOC100507248, ALDOC, STXBP1, CDH5,
EDN1, ENTREP2, LOC400464, SPARCL1, ARHGDIG, XIST, PHYHIP, KIF21B, GDA, LOC100509703, TAFA2, NAP1L2, KLRC1, TRIL, NPY2R, MAL2, HBB, ELAVL4, NKAIN3, NET1, COX7A1, ELAVL2, HBA1, ITM2A, CDK5R2,
IPCEF1, TCIM, EPAS1, RAB9B, PEG3-AS1, KLRC3, TARP, DKFZP586B0319, FBXW7, SLC39A10, SYT1, LOC100510507, ANXA3, GGTA1P, PROM1, RPRML, RGS7BP, CACNA2D3, ABCG2, DIRAS2, CKMT1A, ELFN1, LRRN1, CBLN2, SCN2A,
PCP4L1, SERTM1, VSNL1, TSIX, SLITRK5, GABRB1, NEFL, DNM1, UBE2QL1, CHGA, GABRB2, CHN1, ATP6V1G2, COPG2IT1, SNAP25, NUDT11, NSA2, KIF5A, SST, NRN1, NRGN, NOG, PRR18, ADAMTS18, CPE,
RPH3A, SEMA3E, CYYR1, GOLGA8A, NDRG2, LOC100505797, JPX, SMIM10L2B, NOTCH3, RAPGEF4, ANKRD36B, SH3GL2, ELOVL4, MLLT11, ELOVL7, PEG3, ADGRF5, TSPAN13, PDGFRB, SYNPR, SFRP2, SEMA3G, SLC12A5, NPY, SNAP91,
LUM, SLC16A14, LOC100505971, NRARP, AFAP1L2, RFPL1S, LRRC37A, HLF, SLC17A7, LMO3, CT45A3, TEKT4P2, RIMS2, SYT4, SV2B, SLC6A1, LOC100510649, FOXQ1, SLC25A23, PHF24

Gene list: HIV1_human_Brain_GDS4231_microbe:220
Study: GDS4231
